AC-70-KV26_10uM
Homo sapiens, Harmonizome dataset NIBR DRUG-seq U2OS MoA Box Gene Expression Profiles

Dose=10uM, 3-(4-(4-Chlorophenyl-4-hydroxypiperidino)methyl)indole, Dopamine D2 Antagonists targeting DRD2, HTR1E, HTR1F (Novartis, 133633)

Link: https://pubchem.ncbi.nlm.nih.gov/compound/133633
Set type: drug perturbation
Association: gene-drug perturbation associations by differential expression of gene following drug perturbation
Measurement: gene expression by RNA-seq

Increased expression (14):
- DHCR7 (7-dehydrocholesterol reductase)
- PPDPF (pancreatic progenitor cell differentiation and proliferation factor)
- ERG28 (ergosterol biosynthesis 28 homolog)
- MVD (mevalonate diphosphate decarboxylase)
- SH3D19 (SH3 domain containing 19)
- SCD (stearoyl-CoA desaturase)
- TMEM97 (transmembrane protein 97)
- FDFT1 (farnesyl-diphosphate farnesyltransferase 1)
- LMBR1 (limb development membrane protein 1)
- FASN (fatty acid synthase)
- QPRT (quinolinate phosphoribosyltransferase)
- PGP (phosphoglycolate phosphatase)
- FADS2 (fatty acid desaturase 2)
- MSMO1 (methylsterol monooxygenase 1)

Decreased expression (11):
RAN JPT1 RABGGTB STMN1 ATP5F1E REXO2 HOMER1 ZNF143 NCBP2 EXOSC7 NCOA4
